Organism: Homo sapiens
Source: Harmonizome dataset Carcinogenome Chemical Perturbation Carcinogenicity Signatures
Set type: small molecule perturbation
Association: gene-small molecule perturbation associations by differential expression of gene following small molecule perturbation
Measurement: gene expression by L1000 assay

Increased expression (1000):
CDPF1 MSRA TIMP2 PTPN6 DYRK3 CXCR4 H2BC12 GFOD1 CEBPD TRAPPC6A H2BC21 ITFG1 UBE2L6 IFNAR1 GHR CPSF4 HEBP1 ZFP36 CDC45 GADD45B PTK2B SLC27A3 GPC1 STK10 SOX2
PMAIP1 CORO1A CCL2 LSR SNX7 ARL4C CAPN1 PRKX FUT1 BLCAP SHB TENT4A PIK3CA MAMLD1 KHDC4 MCOLN1 TSEN2 SOCS2 TERT RFNG DFFA CIAO3 SH3BP5 TRIM13 ABHD4
MEST CHMP6 EDN1 NGRN LYN FCHO1 NOTCH1 CTSD TSC22D3 INPP1 TLR3 DENND2D FAM246A PLA2G4A DUSP4 MMP2 MUC1 APOBR ATP11B H2AC19 RBM41 H2BC9 GADD45A H1-2 RAI14
PTPRK LGMN DECR1 FAABTP IGFBP3 HPSE RAB21 PLCH2 RCBTB2 G6PC2 GRAMD1C PMM2 PPP1R13B RAB11FIP1 XPNPEP3 VSX1 TCEA2 SMIM40 H2AC6 LPAR2 SLC2A11 IL1B NVL PPIE WASHC5
ARID5B POLH SPINT1 CHRNA10 MKNK1 PROZ ARMCX5-GPRASP2 TRAP1 ELAC1 NR1H2 RAC2 ZIC3 ADGRF1 CHAC1 KIR3DL1 CRTAP GNAI1 SPI1 SPATA7 ADGRG1 P4HTM CYP26A1 TRHDE PACSIN1 PBLD
UNC13A CCRL2 HOXB5 PRRG4 NCF2 UCP1 P4HA2 PRR15L GPR18 MMP24OS IL10RB RANBP17 CD9 DNASE1L1 HUNK FGFR2 SLC4A8 RIPK4 CRLF2 PDE5A CD1D PTK2 CALM3 IFT22 IFT54
TRIM46 PAFAH2 ZFR2 PLP2 BUB1B GRN CDH22 MYCL AOC1 ZNF362 MOCS1 CRMP1 RIPK1 ETS1 LRPAP1 BPHL HLX WDR5B KIF26B CYB561 BAMBI GPR50 ST3GAL5 GPR45 CRELD2
GNAT2 LCN2 FLT4 CPLX3 ANO2 TBX5 SLC28A1 BTBD7 FAIM RTL8A DDB2 TSPAN12 LOC102725023 CHST4 CTNND1 PGAP4 GBX2 OXCT1 COLEC10 LMAN1L SCRN3 H2BC5 EMC10 BACE2 NTF3
ATG10 CXXC4 KIAA1614 IKZF4 PRDM14 KIR2DS2 CDK5R1 CTBP2 RGS19 KIRREL1 OR2C1 EDN2 MMP24 FGF5 FZD1 CLCN1 SGCB SNX13 SLC17A4 IFNA6 PRCP TFDP2 CHRNG L2HGDH ADAMTSL2
ARHGAP8 ECHDC3 FGF23 KIR3DL3 ZDHHC11B CA4 YPEL5 PRKAG2 ZKSCAN4 IL36R SAMD14 PGPEP1 SCPEP1 THSD1 PTPN4 HDGFL3 DYNLT3 NCR3 TEX10 OR10H3 RTN2 HTRA1 PRKACG SLC15A3 KRT32
GPRC5D SREK1IP1 TFAP2A AIPL1 SBDS TMEM212 FAM234B PHAF1 TBXA2R PCK1 ATF3 P2RY4 ACKR3 LDOC1 RORB KLHL1 BRINP1 SH2D3A PIK3R3 MLLT11 DGKA TRIM45 CAMK1D AMELY XRCC2
THBS3 CD300A ACVRL1 TRHR KCNA10 NOPCHAP1 EXPH5 ADIRF WRNIP1 FRMD4A KIR2DL4 RNF44 PTPRS KCNJ5 GJD3 ABCG4 TMSB4Y TAS2R3 HOXC4 EXD3 TGFB3 STEEP1 NMRK1 TNNT1 USP53
SARM1 EPN2 PRKCQ PSME3IP1 FAT4 TMEM35A ZNF500 HSFX2 OR7C1 ARMCX4 HERC6 THAP10 GHRH DNAJC28 DBF4B H2BC3 EGR1 KIR2DL5A COQ8B SCIN FFAR3 KCNC4 FAM204A SPIN2A MILR1
SYP STARD8 SLC6A3 CETN1 NPDC1 ZNF589 KIR3DL2 ZNF322 CNTNAP3B ZNF623 ZSCAN26 PIK3R5 TNFRSF11A H2AC7 S100A5 DCUN1D2 PLXNB2 RBM8A CEBPE ALAS1 H2BC4 FSHB ROBO3 LY6G6C RASA2
COPZ2 GABRD HCK EHHADH ANO10 GDF3 NCF1 CABP2 CCR8 NEU2 CCNA1 THEMIS2 TRO CHRM2 VN1R1 TOR1A PTCD2 FKBP6 CRYBB1 PCDHA9 ULBP1 FBXO40 HTR1A PRSS12 KRT3
ARHGEF16 GNL1 POLR1B ZNF74 GBA3 IL7R SLCO3A1 NNAT CDHR5 DNMT3A ZIC4 PRSS16 OPN1MW3 PRAMEF10 VRTN ZBTB3 KCNAB3 ADAP2 TES HSPB3 NMU SDK2 EFR3B NOL3 ABCC5
NHERF4 ANGPTL2 H2AJ BDKRB1 EFCAB14 CDK3 NHLH2 ZKSCAN3 JCAD NPTX2 KCNJ2 GINS4 CALHM2 SLC22A13 MBTD1 RIPPLY2-CYB5R4 ERCC5 BHMT SLC16A8 PILRA MYO15A DPYSL3 PPP2R3A TBX1 TAGLN3
VENTX MAPK12 PEDS1 F11R MOB3B PSORS1C1 NAT8 AMN SLC52A1 ONECUT1 PROP1 H1-5 H1-4 ELMO3 OR7C2 PSG11 CDH6 GJB5 ZNF440 ACVR2A CD52 IFT70A IVNS1ABP PTPN7 PSG7
EYA3 DNAAF3 CDKL3 TMSB15C GPR87 LOC124900193 EVI2B DNAJB5 CYP4F11 OR12D3 ADAM8 FGF18 NUAK2 SLFN12 HSPBAP1 TAS2R4 PTMS KDM8 SEMA3A EPS8L1 MYL6 HCN4 LOXL1 SCN8A CD200R1
HOXC13 KCNJ14 ARSA GBA1 CNPY3 PRH1-TAS2R14 GPATCH2L PSG5 AJAP1 PLA2G15 HELLS MYF5 CYP2C8 SLC16A4 C5AR2 TMEM40 RAB13 MOSPD3 TEX13A SIGLEC6 GPR75 HFE TP53I3 ZNF148 DENND1B
RPS6KA6 SLC44A1 GDF5 CAMSAP2 CYSLTR1 MARCHF2 C3AR1 GPR153 RTL8C YIPF3 CD37 GNAT1 RBPJL PTGS2 HOXB3 CYP4B1 DEGS1 FLT1 HAO2 GRB7 ALDH3A2 SOX11 ZNF154 SLCO1B1 GPR162
CBR4 PODNL1 CNPY4 DPYSL4 NEUROG3 DKK3 CLDN17 DCAF4 REM1 TEP1 TDRD12 HOXD9 SLC16A2 ECM1 FOXH1 RNF170 ZSCAN9 FOS CGRRF1 KCNS3 SPIDR UPB1 GEMIN8 SUPV3L1 AIFM2
F8 DUSP11 REL SCN4A CACNA2D1 RDH8 NALF1 GALR1 VPS35L NGB KIR2DS4 UST RHBDF1 UBE2H FSHR GMFG UBQLN2 FETUB AP3B2 MAPK8IP2 DPH2 GRM6 LINC02854 RNLS CHPF
VWA5A INPP5K NR1I3 XDH TLX1 PRDM1 ADGRD2 PMCH CAB39L DNAJC17 DIPK2B GSTZ1 SLC22A2 OPRD1 NMUR1 ATG12 TBX6 SLC4A5 ZNF337 SRD5A2 ACADL GPR65 MYOZ3 NAGA LPAR3
RAD52 IMPG2 CISH TASL CLN8 KLHL27 CATSPERH ZNF394 PVRIG ADAM9 SLC6A16 FCER1G PCDHGA9 CLEC4M MAU2 NHERF2 IKBKB BPI MC5R ARHGAP28 MTMR10 THNSL1 SLC1A7 SPAG8 CCDC144A
PPT1 PCDHGA11 PRKCE MED9 TRPV6 CLEC5A ADRA2B CIRSR SKAP1 ZNF155 SDC3 FRS2 RAPGEF4 OR2H2 TMEM259 TMEM35B NIPAL3 ITGB7 H2BC15 KCNB2 MUC3B ITGA1 PATJ OCM2 CASP10
CTSO VWA7 VIM SFTPB GPR85 KRTAP2-3 DYNC2H1 SMAD6 MASP1 HRK MMRN2 SHC1 CRYGC ESR2 GATAD1 TNFAIP8L2-SCNM1 GJA8 KIAA0408 PCLO TESK1 SLC5A3 NAXE PGAP1 ISYNA1 ZNF235
TAS2R10 WLS H2AC11 DCC CD5L TMEM143 ACOT11 IQGAP1 MUC2 CD63 CROT INA PACC1 PLPPR4 CACNA1F SRI PAX1 ITSN1 AMOTL2 GRTP1 SYNPO GABRG3 GRIK1 ESM1 PCDH12
NCF4 CCDC28A MMP26 DHRS3 ARID3B GP9 MYO1F CACNA1C ZBED8 PRAMEF12 ZIM3 NIPSNAP3B AIRIM CEMP1 PDE6B CNKSR3 RND3 FGF4 DLX6 CDKL5 EMILIN2 GM2A ZHX3 TIMM50 EID1
ICAM5 TEK ACKR5 GJD2 RAI2 GDAP1 EMP1 CYP2J2 DCAKD PTN BRS3 CC2D1A RGCC PI4K2A LTB CNTN2 ARMCX2 LGI2 RPGRIP1 RNF122 KCNMB4 GUCY2D PTPRU RFX3 ZNF248
H2BC17 TOP6BL CUBN FRMPD1 MICALL2 TREH DEFA4 PLEKHA1 SEC22A ALDOB RPS6KA5 RSU1 PNKD NUCB1 BZW2 KLK8 SSTR4 HOXA3 CPA2 CCDC71 GABARAPL1 SLC6A12 PMFBP1 HOXC5 SLC35E3
CPT2 TP53I11 TMEM254 PPFIA3 GALNT6 LY6H SLC9A3 DNAI4 ZNF331 SMPDL3B ZNF75D TBC1D8B SIGLEC9 CKMT1A ANGPTL3 FABP2 ZBP1 GJB4 KCNA1 RNF39 MXI1 SERTAD3 LILRA4 TAS2R9 OSER1
TYROBP FAM149B1 CRYZL1 SIRPA PCDHGC3 SEMA5A MSI1 PRDM9 PRRG2 ETFDH CES2 ZNF467 C2CD2L EYA1 FGD2 MSANTD3-TMEFF1 EVI2A PCBP2 ARHGAP25 CDC42EP3 SLC5A12 NKRF KCNMB3 IRF6 KLF7
C1GALT1C1 TUB NOX3 CREBL2 NXPH3 FOXF2 GATA3 SYNDIG1 SCNN1D ZNF250 NTNG2 ZNF79 SEMA3F PPP1R14D PRKCI WNT7B GFER TRIM56 RTF2 SLC35F6 CTSL AGRP GPR12 FSCN2 GLT8D2
VNN1 NOTCH4 AVPR2 FUT5 INSRR B3GALT4 TUSC3 KRTAP1-1 RAB40A CBLN1 SV2A OTUD7B CUL3 AMOT FBXL18 EFNB3 EGLN3 MAGI2 KATNIP BRSK2 PCDHA2 MYLIP LRRC49 ZNF668 MYH1
ZBTB22 CYP1A2 GCNT4 CA7 KCNB1 H3C7 SULF1 S100A13 ST7L PICK1 TMEM109 KLRF1 RLN2 SPTLC2 SERPINB2 TRDMT1 BRME1 PDE11A RRAGB HSD17B1 SPACA1 ITFG2 ETV3 B3GALT5 LRIT1
ADGRA2 INPP5B CHRNB4 LRRK1 TREM2 ACKR2 TCP11 B3GALT2 IL10RA PROCR EXO5 PSG2 ZNF345 PLCL1 NMBR KRT86 HOXB1 HTR1E QSOX1 PRTN3 CD300C ATP6V1B1 NHLH1 KANSL1L H2BC14
BIRC7 CNPY3-GNMT KLK15 MYH2 MSR1 STX4 MYL2 ATP10B PAX8 GOLGB1 AQP9 IQCC MORN1 CELSR1 TCAP PNMA3 ODR4 MCCC1 ADCYAP1 RNF17 CRIPTO3 KANK3 STARD5 CA14 SALL2
SRPK3 CD24 CATSPER2 ZBTB48 RRH ZKSCAN5 SLC30A1 TRPC4 ZNF749 IRAK4 USP29 ZNF224 CRTAC1 KRT12 OR12D2 APOE KCND3 ZNF12 OR1F1 NKX6-1 IL1RAPL2 KCNC3 RHCE ADRA1A TUBB6
SOX3 BCO1 FBN2 FOXE3 CNTFR LNX1 SCNN1A CYP4A11 CPLANE2 CHKB NEUROG2 XRCC3 GDAP2 GLI1 NEUROD1 LAMB4 PSG9 PCYOX1 ATG16L1 AMBN GAS6 EPHA3 XCL1 PLGLB2 ATP6V1G2

Decreased expression (696):
MYC DNM1L UBE3C TIMM9 PSMG1 CASC3 LBR GLOD4 ARFIP2 SLC7A5 MRPS2 PUF60 MELK MRPL12 PYCR1 TCERG1 NFKBIA TATDN2 PLK1 SACM1L THAP11 NUP85 CLTC CASP3 ABL1
SUV39H1 PLEKHJ1 CCNA2 LSM6 HERPUD1 CEBPA LOC124907782 TGFBR2 C2CD5 TXLNA AARS1 RPS4Y1 ENOPH1 ZDHHC6 CCDC86 MAP3K4 POLR2I SLC25A13 CDK7 TRAPPC3 GALE PPP2R3C ABCF3 ETFB G3BP1
BLMH DCK BCL7B SCCPDH TCTN1 DHX29 ABCE1 TOP2A TRIB3 BDH1 INTS3 KEAP1 BLVRA DSG2 ANKRD10 ZBTB35 RPP38 LPGAT1 ERBB2 RBM14-RBM4 GTF2E2 TLCD3A HMGCS1 PUM2 POLE2
STUB1 UGDH CDC20 MAPK1IP1L SUZ12 ACOT9 FHL2 ISOC1 TRAK2 CDC25B IFRD2 PCM1 CLPX ASCC3 CNDP2 PIP4K2B NCK2 DHRS7 DDX10 EPB41L2 LYPLA1 HMGA2 DAG1 ZW10 FAH
IDH1 MKRN2 ANXA7 SLC2A6 CDK6 MARCKSL1 MAPK6 NELFB USP22 YTHDF1 NISCH CCNB2 CCT3 WDR82 EEIG1 SLC35F2 RNF220 NPC1 IBTK USP1 IARS2 TLE1 EML4 XPO1 UBP1
GTF2A2 NUP93 CCT7 RIOX1 CAPN7 DDX54 SSUH2 GET1 ANKRD17 BNIP3 YARS1 JMJD6 PDCD5 ATP7B KIF2C GTPBP6 MRPS7 ITGB1BP1 CCNF EAPP PTPN12 CEBPG LDHD SLC25A46 HYOU1
GOLPH3 AFG3L2 CCT6A AATF CARMIL1 MRPS17 PMPCA RPS6KA3 RNMT MID1IP1 CMC2 POLR2F KIF14 UQCR10 SCAND1 TBC1D4 WDR12 EIF4EBP1 MEN1 DNAJB1 ELAVL1 ANKRD27 VGLL4 RRAGA SAC3D1
TMEM147 ANAPC1 PDCD6IP SRP54 LRRC59 AURKA CYTH1 VTA1 RTRAF ZNF518A IGF2BP2 RRP1B IGFBP1 VAPA MPZL1 VPS4A SEC16A PDS5A CSTF3 COG4 PRPF38B LASP1 GFPT1 EMC6 SF3A1
CKAP5 IQGAP2 CNIH1 NPR2 SIAH2 SEH1L GALK1 FAM193A SRMS UBA2 TIMM13 MSH6 CHPT1 NPLOC4 NRIP1 PSMD3 RBM6 CENPA TBC1D3G AGMAT SDAD1 DNAAF2 RPL36AL PAFAH1B3 CDK1
CLIC4 DLGAP5 RFC2 FAM216A DAZAP1 SYNGR3 EMC8 PFDN2 CHMP4B PEBP1 RRP12 SEC23A PTBP1 TXNRD1 RSAD1 UCHL5 ENDOG TUBG1 ADAM10 NOLC1 TMEM11 COMMD3-BMI1 HMGCR PHF2 ATP1B1
NUDC TAF15 NARS2 POLA1 CDKN3 RPS6KC1 COASY AP1AR RNF4 THAP12 STAT1 CNOT7 EIF4ENIF1 PREB GMDS ERAL1 PFAS TFB1M NLRP2B BAG2 IARS1 TM9SF3 NARS1 CXCL5 EDC4
TRAPPC4 PRPF8 MBNL3 SCAF8 S100P FAM222B DBF4 MAP4 APOO TSLIG3A CENPN GABPB1 VAPB MRPL46 PDF COG2 ODAM PUM1 AHSA1 TPM1 PSMG2 TBC1D31 TASOR2 CHERP TACC3
DPF2 PPP1R8 NCK1 ERH SLC19A2 SPHK1 MTO1 NELFA PRPS2 GNL3 CBFB ICAM3 SETD1B ECD MEX3C PARP1 PRPF19 MAK16 SUMF2 DCPS TWF2 ZNF146 PIK3R1 NUDCD3 C5
FASTKD5 ATAD2 HEATR3 ARPP19 PTS UTP18 GNG5 ASPSCR1 MRPS35 UCK2 EIF3B DHX30 TRIM28 WDR43 EBNA1BP2 TESC XPNPEP1 TMEM97 PNN WDR6 MYO18A XPO6 HNRNPR DLST MEAF6
MNAT1 SKIC2 KRT10 ALDH18A1 REXO4 DLAT ATP6V1D PCBD1 POLDIP2 MGA DCPH1 MED24 TBL1X FAT1 IMPDH2 HDAC2 COMMD1 GRPEL1 ATP5MC1 APPL1 TASOR WDR7 MRM3 SUPT16H RALA
HOMER1 GEMIN2 TBC1D10C ANKRD40 JPT1 RGS2 MACIR DIMT1 MRPL18 MAP2K4 PRRC1 GOLGA3 MAT2A LARP4 YTHDF3 ZNF672 LARP1 SBNO1 DNAJC1 PSRC1 GRSF1 SLBP NANS WDR1 GCH1
CCT4 RBM15 CTCF SMC4 NOP14 MSL1 PUS7 GRWD1 RBM10 SLIRP RCC1L IPO7 RBM28 NEK4 CDC6 TTC27 PRMT3 NAP1L4 POLR3D KLHDC2 ALG6 ACBD3 HS2ST1 PIGH MRPL17
MALT1 NOP16 ZMIZ1 HMOX1 EGLN2 CDK2AP2 RAB22A HNRNPA2B1 GEMIN4 LSM8 EIF4H SMAP1 COMMD3 CLTA ZNF207 KLHL21 HNRNPU UTP20 EPRS1 LOC102724594 COA4 MDN1 BCLAF1 NEK2 ATP1A4
PRPSAP1 LYPLA1-TCEA1 POP5 FKBP3 TOP2B PPARG MRPL58 IQSEC1 STAT5B PIK3R4 DHRS11 NOC3L CENPT SLC39A4 DEXI RDH11 DEPDC1 S100PBP PTCD3 INTS15 SLK APOD TRAPPC12 DYNLL1 NCAPH
TUBB4B U2SURP URM1 PRPF39 PCYT2 CHI3L2 DYNC1H1 NUP98 MRPS16 SLC22A3 SSNA1 TRPC4AP NSD2 LMNB1 FBL ST6GALNAC2 C1S RHOT1 MAGEA12 SNX6 HDAC1 SLC7A1 MPHOSPH10 UBE2S PPP1CA
DDX19A FAM168B SOAT2 LOC100533997 PPM1H ACOD1 ROCK2 RBBP4 STAMBP GGNBP2 APOH COPB1 NCOA1 QDPR SERBP1 CDC73 TBCB CUL4A S100B MCM3 POLR3K LYSET PGAM4 KIF4A CDK4
CARM1 IL17B KAT5 ASF1A TIPIN E2F6 TOMM70 ASNS SNUPN GAR1 NENF PPP2R2A CWC25 GCNT3 VPS51 SNX17 PAXIP1 PSMD8 FBXO7 TMX1 MEMO1 OXA1L SMC5 NNT GLB1
KDELR2 MAN1A1 STK25 SMIM10L1 MAGEA2B CSE1L SRSF2 TTLL12 RIOK2 FABP5 USF2 PSPH OXSM UGT2B28 HNRNPF SMG5 ZDHHC14 GNAS POLR1A MRPS30 R3HCC1 FGB ZPR1 SHCBP1 RFK
NGLY1 AMDHD2 RELB CHKA AQP5 ZZZ3 TUSC2 SETD2 RTCB BUD23 CRLF3 HKDC1 CHTOP RPP40 GRIA2 LARS2 SNU13 VRK2 RPL36A PKIG SERPINC1 MAP4K4 RRP9 LRRC47 NPM3
LTF NPY AHSG RAB4A TULP4 UBE2K TPX2 IDH3A NSMF DUS1L DHRS2 SPPL2A ZNHIT6 AGO2 MAGEA1 CCND3 MARCHF3 PRUNE1 STOML2 DNMT1 FDFT1 CLASRP HNRNPDL ANAPC15 YKT6
GARRE1 BIRC2 MRPS27 SEC23IP BANF1 SQSTM1 NDUFC1 CTPS1 NEMF CERS1 CSAG2 NAE1 ANP32B RPAP3 MGST2 FAF1 CLUH FPGS VCPKMT ABCC2 COBL SMARCA5 SRSF9 FOXK2 UAP1
ZNF593 MDC1 PUM3 ANAPC5 UTRN SLC9D1 GPC3 XPO7 NOL11 SHOC2 GARS1 BST2 TCN1 PHB1 USO1 SEC13 SKA1 VPS35 ASF1B CGGBP1 TBP NPAS2 PSMC6 SKIC8 LRIG3
UTP6 SLC2A8 PIP4K2A EXOSC9 MTTP NIPSNAP1 FBXO11 PCNA ARHGAP5 HAUS3 SAA4 PACSIN2 PRKDC SPTAN1 SACS SRSF8 LANCL2 DDX1 CAB39 CEP76 RBBP7

Gene list: CRCGN009_HEPG2_24H:C21
mitoxantrone 5.0 um perturbation at 24 h in HEPG2 (Carcinogenome)
